# CPC018 MCF7 6H-ly 303511-10.0

Organism: Homo sapiens
Source: Enrichr library LINCS L1000 Chem Pert
Set type: genes differentially expressed after treatment with a drug or compound
Resource: https://clue.io/

Up-regulated or higher (47):
- DLD (dihydrolipoamide dehydrogenase)
- LHCGR (luteinizing hormone/choriogonadotropin receptor)
- FOSL1 (FOS like 1, AP-1 transcription factor subunit)
- KAZALD1 (Kazal type serine peptidase inhibitor domain 1)
- LMX1B (LIM homeobox transcription factor 1 beta)
- FAM174C (family with sequence similarity 174 member C)
- CYP2E1 (cytochrome P450 family 2 subfamily E member 1)
- TERF2IP (TERF2 interacting protein)
- DYSF (dysferlin)
- TBC1D1 (TBC1 domain family member 1)
- ODR4 (odr-4 GPCR localization factor homolog)
- DSG2 (desmoglein 2)
- MIA2 (MIA SH3 domain ER export factor 2)
- HDC (histidine decarboxylase)
- CCND2 (cyclin D2)
- ZXDB (zinc finger X-linked duplicated B)
- ZXDC (ZXD family zinc finger C)
- KIF18B (kinesin family member 18B)
- RASL12 (RAS like family 12)
- WASHC3 (WASH complex subunit 3)
- SYNRG (synergin gamma)
- ZWINT (ZW10 interacting kinetochore protein)
- ZNF821 (zinc finger protein 821)
- ERBB3 (erb-b2 receptor tyrosine kinase 3)
- TAF1A (TATA-box binding protein associated factor, RNA polymerase I subunit A)
- EI24 (EI24 autophagy associated transmembrane protein)
- BATF (basic leucine zipper ATF-like transcription factor)
- CYP1A2 (cytochrome P450 family 1 subfamily A member 2)
- ANGEL2 (angel homolog 2)
- PROM1 (prominin 1)
- RAD50 (RAD50 double strand break repair protein)
- ENSA (endosulfine alpha)
- BCL7C (BAF chromatin remodeling complex subunit BCL7C)
- NOX4 (NADPH oxidase 4)
- ZNF83 (zinc finger protein 83)
- PTMA (prothymosin alpha)
- CEP104 (centrosomal protein 104)
- CALU (calumenin)
- PEBP1 (phosphatidylethanolamine binding protein 1)
- C1orf116 (chromosome 1 open reading frame 116)
- P4HA2 (prolyl 4-hydroxylase subunit alpha 2)
- PLXNA1 (plexin A1)
- CEP68 (centrosomal protein 68)
- CLU (clusterin)
- DLEC1 (DLEC1 cilia and flagella associated protein)
- H2BC4 (H2B clustered histone 4)
- ITPR1 (inositol 1,4,5-trisphosphate receptor type 1)

Down-regulated or lower (46):
ABCC6, AKAP13, AKR1C1, AKT3, ALDH3B1, ANKRD12, ARID1A, ATP5MG, ATXN7L1, BCKDK, BCL10, C6orf62, CALU, CAMSAP1, CAPZB, CASP1, CASP10, CBLB, CD81, CD84, CENPN, CEP97, CLN3, CUL9, DDX5,
DHRS2, DICER1, DSP, DUSP10, DVL2, ELK4, EP300, ETHE1, FBXO11, GCAT, GPR161, H2AC11, HADHA, HMOX1, IDE, KLK13, RRN3, TCFL5, TRAPPC6A, VIPAS39, WIPF2
